# LJP005 A375 24H-CP-724714-10

Organism: Homo sapiens
Source: Enrichr library LINCS L1000 Chem Pert
Set type: genes differentially expressed after treatment with a drug or compound
Resource: https://clue.io/

Up-regulated or higher (71):
CCNG2, VEGFA, SSPN, KRAS, SCUBE2, PCK2, COL8A2, QPCT, PPBP, IFI6, SPON2, DCN, ASS1, TFAP2A, COCH, MT1M, PLAC8, CTSO, GMPR, CTH, RABGAP1L, ACOT13, LTBP1, PRKAR2B, GDF15,
COL14A1, TPSAB1, ASPN, MB, HK2, SSBP2, NTS, DENND1B, MAFF, DPT, PRUNE2, CD9, PLS1, FST, HGF, RND3, FZD10, PLEKHA5, STK26, TNNT1, HES1, S100P, NMU, STC2, DCLK1,
CTBS, DEPTOR, VTCN1, FAM117A, G0S2, TSPAN7, PCP4, ZNF423, CHAC1, STEAP1, CDC42BPA, NID2, SLC7A11, ICAM2, TPSB2, C1orf115, CEACAM5, ASNS, CFB, PIR, S100A8

Down-regulated or lower (106):
- CCT3 (chaperonin containing TCP1 subunit 3)
- SHC1 (SHC adaptor protein 1)
- TCN1 (transcobalamin 1)
- EIF4G1 (eukaryotic translation initiation factor 4 gamma 1)
- TLR4 (toll like receptor 4)
- CALR (calreticulin)
- CRK (CRK proto-oncogene, adaptor protein)
- ENPP2 (ectonucleotide pyrophosphatase/phosphodiesterase 2)
- TAGLN2 (transgelin 2)
- MYLK (myosin light chain kinase)
- MARCKS (myristoylated alanine rich protein kinase C substrate)
- ITGA6 (integrin subunit alpha 6)
- PKM (pyruvate kinase M1/2)
- S100A2 (S100 calcium binding protein A2)
- PPIF (peptidylprolyl isomerase F)
- SMARCA2 (SWI/SNF related BAF chromatin remodeling complex subunit ATPase 2)
- IL6ST (interleukin 6 cytokine family signal transducer)
- RPS6KA1 (ribosomal protein S6 kinase A1)
- PTHLH (parathyroid hormone like hormone)
- BCLAF1 (BCL2 associated transcription factor 1)
- NUMA1 (nuclear mitotic apparatus protein 1)
- CAPRIN1 (cell cycle associated protein 1)
- TFDP1 (transcription factor Dp-1)
- RRM1 (ribonucleotide reductase catalytic subunit M1)
- TMED2 (transmembrane p24 trafficking protein 2)
- TGFBR2 (transforming growth factor beta receptor 2)
- LOC100505650
- PEA15 (proliferation and apoptosis adaptor protein 15)
- CHGB (chromogranin B)
- PPFIA1 (PPFI scaffold protein A1)
- MET (MET proto-oncogene, receptor tyrosine kinase)
- ATP1A1 (ATPase Na+/K+ transporting subunit alpha 1)
- CALD1 (caldesmon 1)
- P4HB (prolyl 4-hydroxylase subunit beta)
- ARHGDIA (Rho GDP dissociation inhibitor alpha)
- TKT (transketolase)
- PRNP (prion protein (Kanno blood group))
- TUBB3 (tubulin beta 3 class III)
- COPA (coat protein complex I subunit alpha)
- SRSF1 (serine and arginine rich splicing factor 1)
- GFUS (GDP-L-fucose synthase)
- GOLGA8B (golgin A8 family member B)
- SPATS2L (spermatogenesis associated serine rich 2 like)
- MACF1 (microtubule actin crosslinking factor 1)
- NOP56 (NOP56 ribonucleoprotein)
- IQGAP1 (IQ motif containing GTPase activating protein 1)
- PLEC (plectin)
- TUBA4A (tubulin alpha 4a)
- HSPD1 (heat shock protein family D (Hsp60) member 1)
- DEGS1 (delta 4-desaturase, sphingolipid 1)
- CAMK2N1 (calcium/calmodulin dependent protein kinase II inhibitor 1)
- CAV1 (caveolin 1)
- MCL1 (MCL1 apoptosis regulator, BCL2 family member)
- MYOF (myoferlin)
- COL4A1 (collagen type IV alpha 1 chain)
- CORO1C (coronin 1C)
- HSP90B1 (heat shock protein 90 beta family member 1)
- PICALM (phosphatidylinositol binding clathrin assembly protein)
- SFRP1 (secreted frizzled related protein 1)
- WDR1 (WD repeat domain 1)
- LAMP1 (lysosome associated membrane protein 1)
- PRMT1 (protein arginine methyltransferase 1)
- ELAVL1 (ELAV like RNA binding protein 1)
- PDAP1 (PDGFA associated protein 1)
- S100A7 (S100 calcium binding protein A7)
- MAPKAPK2 (MAPK activated protein kinase 2)
- PGK1 (phosphoglycerate kinase 1)
- ELL2 (elongation factor for RNA polymerase II 2)
- KIF2C (kinesin family member 2C)
- KRT7 (keratin 7)
- HNRNPC (heterogeneous nuclear ribonucleoprotein C)
- MYRF (myelin regulatory factor)
- OXTR (oxytocin receptor)
- CCND1 (cyclin D1)
- VCAN (versican)
- JPT1 (Jupiter microtubule associated homolog 1)
- MYBL2 (MYB proto-oncogene like 2)
- ENO1 (enolase 1)
- PDZK1IP1 (PDZK1 interacting protein 1)
- PTBP1 (polypyrimidine tract binding protein 1)
- ZYX (zyxin)
- HSP90AB1 (heat shock protein 90 alpha family class B member 1)
- SMARCC1 (SWI/SNF related BAF chromatin remodeling complex subunit C1)
- YWHAZ (tyrosine 3-monooxygenase/tryptophan 5-monooxygenase activation protein zeta)
- STX1A (syntaxin 1A)
- LAPTM4B (lysosomal protein transmembrane 4 beta)
- SERBP1 (SERPINE1 mRNA binding protein 1)
- SRSF2 (serine and arginine rich splicing factor 2)
- ATP6V0B (ATPase H+ transporting V0 subunit b)
- LAMA3 (laminin subunit alpha 3)
- ILF3 (interleukin enhancer binding factor 3)
- LASP1 (LIM and SH3 protein 1)
- FLNA (filamin A)
- SLC43A3 (solute carrier family 43 member 3)
- MFN2 (mitofusin 2)
- IER3 (immediate early response 3)
- PRP4K (pre-mRNA processing factor kinase PRP4K)
- CLIC4 (CLIC family member 4)
- CTTN (cortactin)
- LOC440434
- SFTPB (surfactant protein B)
- EEF1A2 (eukaryotic translation elongation factor 1 alpha 2)
- MCM7 (minichromosome maintenance complex component 7)
- DHX9 (DExH-box helicase 9)
- EZR (ezrin)
- RFC2 (replication factor C subunit 2)
